CPC015 HEPG2 6H-dactinomycin-10.0
Homo sapiens, Enrichr library LINCS L1000 Chem Pert

Set type: genes differentially expressed after treatment with a drug or compound
Resource: https://clue.io/

Up-regulated or higher (65):
- MVB12B (multivesicular body subunit 12B)
- ADSL (adenylosuccinate lyase)
- AZGP1 (alpha-2-glycoprotein 1, zinc-binding)
- CS (citrate synthase)
- SLCO5A1 (solute carrier organic anion transporter family member 5A1)
- MAPRE3 (microtubule associated protein RP/EB family member 3)
- TIMM8A (translocase of inner mitochondrial membrane 8A)
- ST3GAL5 (ST3 beta-galactoside alpha-2,3-sialyltransferase 5)
- SLC25A16 (solute carrier family 25 member 16)
- ZNF512B (zinc finger protein 512B)
- CFAP298 (cilia and flagella associated protein 298)
- PRPF18 (pre-mRNA processing factor 18)
- ARHGAP19 (Rho GTPase activating protein 19)
- ATP2B1 (ATPase plasma membrane Ca2+ transporting 1)
- NR0B1 (nuclear receptor subfamily 0 group B member 1)
- ANGEL2 (angel homolog 2)
- HBB (hemoglobin subunit beta)
- CALM1 (calmodulin 1)
- ENC1 (ectodermal-neural cortex 1)
- ALDH8A1 (aldehyde dehydrogenase 8 family member A1)
- ARHGDIA (Rho GDP dissociation inhibitor alpha)
- ADSS2 (adenylosuccinate synthase 2)
- REEP4 (receptor accessory protein 4)
- FASTKD2 (FASTK mitochondrial RNA regulator 2)
- CPSF7 (cleavage and polyadenylation specific factor 7)
- PMS2P3 (PMS1 homolog 2, mismatch repair system component pseudogene 3)
- ARL4A (ARF like GTPase 4A)
- C2CD2L (C2CD2 like)
- HAX1 (HCLS1 associated protein X-1)
- CNOT8 (CCR4-NOT transcription complex subunit 8)
- ASAP3 (ArfGAP with SH3 domain, ankyrin repeat and PH domain 3)
- ID3 (inhibitor of DNA binding 3)
- DPT (dermatopontin)
- PRR16 (proline rich 16)
- ZFP36 (ZFP36 zinc finger CCCH-type)
- ACE2 (angiotensin converting enzyme 2)
- COCH (cochlin)
- BAHCC1 (BAH domain and coiled-coil containing 1)
- CCDC81 (coiled-coil domain containing 81)
- ZNF132 (zinc finger protein 132)
- LDLR (low density lipoprotein receptor)
- GTF2H3 (general transcription factor IIH subunit 3)
- RETREG2 (reticulophagy regulator family member 2)
- ERAL1 (Era like 12S mitochondrial rRNA chaperone 1)
- GNAI3 (G protein subunit alpha i3)
- CNDP2 (carnosine dipeptidase 2)
- EPS8L2 (EPS8 signaling adaptor L2)
- CPNE6 (copine 6)
- ELK1 (ETS transcription factor ELK1)
- NR0B2 (nuclear receptor subfamily 0 group B member 2)
- PKLR (pyruvate kinase L/R)
- ELAVL2 (ELAV like RNA binding protein 2)
- DERA (deoxyribose-phosphate aldolase)
- NEU2 (neuraminidase 2)
- DNAJB9 (DnaJ heat shock protein family (Hsp40) member B9)
- ALMS1 (ALMS1 centrosome and basal body associated protein)
- IFI44L (interferon induced protein 44 like)
- CA9 (carbonic anhydrase 9)
- PDE4DIP (phosphodiesterase 4D interacting protein)
- TGFB2 (transforming growth factor beta 2)
- AKAP13 (A-kinase anchoring protein 13)
- KRT31 (keratin 31)
- DCUN1D4 (defective in cullin neddylation 1 domain containing 4)
- CDKL3 (cyclin dependent kinase like 3)
- CASQ2 (calsequestrin 2)

Down-regulated or lower (91):
ABCF1, ADAM22, ADAMTS8, ADH5, AP3S2, AQP1, ARHGAP44, ARID5B, ASMTL-AS1, ATG9A, ATP2B3, ATP8B4, BAX, BET1, BEX4, BMP15, BRD3OS, BTF3P11, CA4, CALM1, CALM3, CAPNS1, CARMIL1, CASP3, CCND3,
CD180, CDC23, CDHR1, CENPC, COL9A2, COPS8, COPZ2, CTF1, CTRL, CYCS, DAXX, DCAF8, DDIT4, DKFZP434A062, DNAJA3, DPYSL3, DR1, DSG2, EED, ELAC1, EML3, FKBP4, FLJ42627, FOXC2, GABBR1,
GET3, GMFB, GTF2E2, GUCA1A, HDAC6, HFE, HHEX, ICAM1, ICAM3, IGHM, IGSF9B, JADE2, JPT2, KIF14, KIF5C, KLHL21, LHX1, MNAT1, NALF2, NNT, OXA1L, PAX8, PCBD1, PFKL, PLSCR3,
PPAT, PPP2R5B, PSIP1, PTPN21, SFN, SGCB, SH3BP5, SKIC2, SLC19A4P, SLC30A3, SMNDC1, STAT5B, TMCO1, TMEM97, USP14, ZNF586
